Belumosudil_Hs 766T
Homo sapiens, Harmonizome dataset Tahoe Therapeutics Tahoe 100M Perturbation Atlas

Belumosudil perturbation in Hs 766T cell line (Tahoe Therapeutics)

Set type: drug perturbation
Association: gene-drug perturbation associations by differential expression of gene following drug perturbation
Measurement: gene expression by RNA-seq

Increased expression (100):
- FLNB (filamin B)
- PLEC (plectin)
- MYH9 (myosin heavy chain 9)
- KRT17 (keratin 17)
- RPL19 (ribosomal protein L19)
- TMSB4X (thymosin beta 4 X-linked)
- ACTN4 (actinin alpha 4)
- CALR (calreticulin)
- PTMA (prothymosin alpha)
- APLP2 (amyloid beta precursor like protein 2)
- TIMP3 (TIMP metallopeptidase inhibitor 3)
- HSP90AB1 (heat shock protein 90 alpha family class B member 1)
- KRT6A (keratin 6A)
- FLNA (filamin A)
- TMSB10 (thymosin beta 10)
- HSP90B1 (heat shock protein 90 beta family member 1)
- PPP1R15A (protein phosphatase 1 regulatory subunit 15A)
- CD9 (CD9 molecule)
- DOCK5 (dedicator of cytokinesis 5)
- MYO10 (myosin X)
- ITGA3 (integrin subunit alpha 3)
- SF3B2 (splicing factor 3b subunit 2)
- GPRC5A (G protein-coupled receptor class C group 5 member A)
- HSPA5 (heat shock protein family A (Hsp70) member 5)
- TPM3 (tropomyosin 3)
- F3 (coagulation factor III, tissue factor)
- SAMD9 (sterile alpha motif domain containing 9)
- CANX (calnexin)
- SLC2A1 (solute carrier family 2 member 1)
- ITGB4 (integrin subunit beta 4)
- BLCAP (BLCAP apoptosis inducing factor)
- ENO1 (enolase 1)
- LOXL2 (lysyl oxidase like 2)
- ITGA6 (integrin subunit alpha 6)
- PDLIM1 (PDZ and LIM domain 1)
- PGK1 (phosphoglycerate kinase 1)
- MARCKS (myristoylated alanine rich protein kinase C substrate)
- NDRG1 (N-myc downstream regulated 1)
- EPHA2 (EPH receptor A2)
- PYGL (glycogen phosphorylase L)
- BHLHE40 (basic helix-loop-helix family member e40)
- PSD3 (pleckstrin and Sec7 domain containing 3)
- HNRNPU (heterogeneous nuclear ribonucleoprotein U)
- ATP1B1 (ATPase Na+/K+ transporting subunit beta 1)
- MAP4K4 (mitogen-activated protein kinase kinase kinase kinase 4)
- KRT14 (keratin 14)
- SDHA (succinate dehydrogenase complex flavoprotein subunit A)
- HNRNPA1 (heterogeneous nuclear ribonucleoprotein A1)
- TNIP1 (TNFAIP3 interacting protein 1)
- ARGLU1 (arginine and glutamate rich 1)
- SULF1 (sulfatase 1)
- DUSP6 (dual specificity phosphatase 6)
- CEP250 (centrosomal protein 250)
- MACF1 (microtubule actin crosslinking factor 1)
- LMNA (lamin A/C)
- LIMA1 (LIM domain and actin binding 1)
- HSPG2 (heparan sulfate proteoglycan 2)
- ANGPTL4 (angiopoietin like 4)
- IFITM3 (interferon induced transmembrane protein 3)
- KRT19 (keratin 19)
- COL17A1 (collagen type XVII alpha 1 chain)
- LAMC1 (laminin subunit gamma 1)
- PMAIP1 (phorbol-12-myristate-13-acetate-induced protein 1)
- AHNAK2 (AHNAK nucleoprotein 2)
- ID1 (inhibitor of DNA binding 1)
- NCOR2 (nuclear receptor corepressor 2)
- PHLDB2 (pleckstrin homology like domain family B member 2)
- YBX1 (Y-box binding protein 1)
- EEF1G (eukaryotic translation elongation factor 1 gamma)
- MCL1 (MCL1 apoptosis regulator, BCL2 family member)
- MSN (moesin)
- NUMA1 (nuclear mitotic apparatus protein 1)
- ANO1 (anoctamin 1)
- DSPP (dentin sialophosphoprotein)
- CAVIN1 (caveolae associated protein 1)
- RIN2 (Ras and Rab interactor 2)
- HLA-E (major histocompatibility complex, class I, E)
- ITGBL1 (integrin subunit beta like 1)
- TAGLN2 (transgelin 2)
- RAI14 (retinoic acid induced 14)
- RALGDS (ral guanine nucleotide dissociation stimulator)
- S100A2 (S100 calcium binding protein A2)
- KCTD12 (potassium channel tetramerization domain containing 12)
- DHFR (dihydrofolate reductase)
- IGFBP6 (insulin like growth factor binding protein 6)
- UACA (uveal autoantigen with coiled-coil domains and ankyrin repeats)
- MINDY2 (MINDY lysine 48 deubiquitinase 2)
- EEF2 (eukaryotic translation elongation factor 2)
- KRT18 (keratin 18)
- IFI16 (interferon gamma inducible protein 16)
- GRB10 (growth factor receptor bound protein 10)
- PRELID2 (PRELI domain containing 2)
- EMP1 (epithelial membrane protein 1)
- PPP1R18 (protein phosphatase 1 regulatory subunit 18)
- AMOTL1 (angiomotin like 1)
- BCL2L1 (BCL2 like 1)
- S100A10 (S100 calcium binding protein A10)
- PRSS23 (serine protease 23)
- EPB41L1 (erythrocyte membrane protein band 4.1 like 1)
- SLC25A5 (solute carrier family 25 member 5)

Decreased expression (100):
GAPDH INTS6 MTSS1 CLU RBM39 TPT1 RPS13 KIAA1217 JMJD1C MEF2A MBNL1 NFAT5 FTL RPS21 CD44 RPS2 MAP1LC3B IARS1 FTH1 CLIC4 ZSWIM6 HLA-B RPS6 N4BP2L2 SQSTM1
ANKHD1 RAB7A SMG1 NF1 MBNL2 TM4SF1 FOXO1 SPAG9 UBC MDK FUS ANKRD17 DOK5 AP3B1 MT1E ANKRD10 CNOT1 LDLR PIK3C2A RAB2A WSB1 POTEF ABL2 NRIP1 KDM6A
ASH1L FNIP1 PTK2 H1-0 FAF1 PIBF1 UBR5 STAU1 ADNP IFRD1 CDK13 SUCO TRPC4AP EIF4G2 RPL38 TSPAN3 SLC5A3 COPA RB1 MORF4L2 DNAJC3 BRIP1 HM13 MAP3K2 ANKRD12
UBE2H CALU HIVEP1 NT5C2 RALY EGR1 PMM2 MAP4 DPM1 MARCHF6 RPL28 ZNF217 TRIP12 EIF4A2 NKTR CUL4B MAPK8 PCCA CTNNA1 NSMCE2 FNDC3A ELF2 RPS23 ITCH CHD1
